# CRCGN015_MCF10A.WT.HP_24H:F20

Organism: Homo sapiens
Source: Harmonizome dataset Carcinogenome Chemical Perturbation Carcinogenicity Signatures
Set type: small molecule perturbation
Association: gene-small molecule perturbation associations by differential expression of gene following small molecule perturbation
Measurement: gene expression by L1000 assay

caffeic-acid 32.81 um perturbation at 24 h in MCF10A.WT.HP (Carcinogenome)

Increased expression (11):
- CXCR4 (C-X-C motif chemokine receptor 4)
- GATA3 (GATA binding protein 3)
- MAP7 (microtubule associated protein 7)
- SNX11 (sorting nexin 11)
- CARMIL1 (capping protein regulator and myosin 1 linker 1)
- GSTZ1 (glutathione S-transferase zeta 1)
- APBB2 (amyloid beta precursor protein binding family B member 2)
- FPGS (folylpolyglutamate synthase)
- HBA1 (hemoglobin subunit alpha 1)
- NFE2L1 (NFE2 like bZIP transcription factor 1)
- ADGRE5 (adhesion G protein-coupled receptor E5)

Decreased expression (11):
CHIC2, NLRP4, RPIA, HSPA1A, RNF167, DERA, NUP93, ENOPH1, SUPV3L1, FAIM, VPS54
